Gene list: BD-41-DI77_0.1uM
Species: Homo sapiens
Database: Harmonizome dataset NIBR DRUG-seq U2OS MoA Box Gene Expression Profiles
Description: Dose=0.1uM, Harmine, Dual-Specificity Tyrosine-(Y)-Phosphorylation Regulated Kinase 1A (DYRK1A) Inhibitors;CDK2 Inhibitors;CDK5 Inhibitors targeting CDK2, CDK5, DYRK1A (Novartis, 5280953)
Link: https://pubchem.ncbi.nlm.nih.gov/compound/5280953
Set type: drug perturbation
Association: gene-drug perturbation associations by differential expression of gene following drug perturbation
Measurement: gene expression by RNA-seq

Increased expression (17):
RPL23, SERP1, PPDPF, RPLP2, VAPA, ALDH7A1, UBE2V1, TNNT1, APRT, MYL6, MYL2, ANO9, ARHGEF39, TIMM8B, ERGIC1, MYBPHL, DEGS1

Decreased expression (6):
- NT5C2 (5'-nucleotidase, cytosolic II)
- TOMM70 (translocase of outer mitochondrial membrane 70)
- MDP1 (magnesium dependent phosphatase 1)
- OGDH (oxoglutarate dehydrogenase)
- ANAPC11 (anaphase promoting complex subunit 11)
- TUG1 (taurine up-regulated 1)
